Gene set: GINS2
Organism: Homo sapiens
Source: Harmonizome dataset CM4AI KOLF21J CRISPRi Gene Perturbation Atlas
Set type: gene perturbation
Association: gene-gene perturbation associations by differential expression of gene A following perturbation of gene B
Measurement: gene expression by RNA-seq
GINS complex subunit 2 (Psf2 homolog). The yeast heterotetrameric GINS complex is made up of Sld5 (GINS4; MIM 610611), Psf1 (GINS1; MIM 610608), Psf2, and Psf3 (GINS3; MIM 610610). The formation of this complex is essential for the initiation of DNA replication in yeast and Xenopus egg extracts (Ueno et al., 2005 [PubMed 16287864]). See GINS1 for additional information about the GINS complex.[supplied by OMIM, Mar 2008] (NCBI Entrez Gene Database, 51659)

Increased expression (255):
MEOX2, ABCC6, GRHL3, HTR6, CDH4, CHRNG, VWA5B1, SACK1A, CTRL, LIPN, ACTG2, LRRTM2, LRRTM1, SYBU, IL4I1, GJA9, ANXA10, FCER2, FAM124B, CHRD, SERTAD1, LCAT, SVEP1, CCDC81, SCRG1,
EFHB, CES3, MS4A6E, SMOC1, RUNDC3A, DEGS2, SYNPO2L, TRPV3, TRPV5, HAS2, TPSD1, ABCG4, GSG1, HPGD, RPS6KA5, RAI2, MOGAT3, VPS26A, ACVRL1, SHD, FAM221B, C11orf87, SGPP2, PTAFR, NME8,
LRRC56, KCNJ9, PLCH1, LBP, TNFSF10, SNAP25, GIMAP4, KCNRG, HYKK, SLC39A5, COL15A1, CATSPERT, CFAP418, SPACA9, VEGFD, LORICRIN, SMIM36, EPOP, GMCL2, NIBAN3, GET1, GOLGA6L7, STAT4, RAG1, LAT,
MARCHF10, CFAP77, CIMAP2, DUSP13B, IFT70B, LOC124903233, INSYN1, CFAP276, TEX13C, CCNP, H1-8, DUSP29, C1QTNF12, CRACDL, POU2AF3, ZNF524, ALX3, SPI1, PGLYRP1, EXOC3L1, SPDYE17, SEMA3G, RUNX3, BMI1, SCIMP,
TLR5, NHLRC4, F8A2, GGACT, OR2AT4, POLR2M, RBM44, IL1R1, BCAN, PKD2L2, XKR5, MAGI1, ABO, HSH2D, CSAG3, ZNF688, TNPO2, NPIPB8, GDF6, PABPC1L2A, OOSP1, FAM178B, DBX2, DACT1, MAU2,
ARHGAP20, IGFBP7, POF1B, GJE1, ZDHHC11B, ARR3, DPRX, PDE2A, GET4, F11, PCDHGB7, PCDHGB6, NPIPB15, AZIN2, CYP2B6, BATF2, IL12A, PLEKHS1, NBPF8, DOC2B, BANK1, CASS4, HTR2B, DCAF12L2, SSUH2,
KLF5, WFDC6, TDRD10, SIGLEC10, PLAC8, SOSTDC1, CLEC4A, IFI35, CDH26, ALDH3A1, KLHL17, GLIPR1, NPM2, GJC2, LRRC26, PDCD1LG2, ZC3H12A, MESP2, SLC47A1, ZFPM2, MAB21L1, ENTPD3, PCDHGA5, PCDHGA8, MUC19,
OR2F1, KCNN4, CATIP, EPGN, VSTM5, LRRC27, PROM2, ZC2HC1C, MMRN2, ITIH6, LUZP1, HIPK4, THSD1, POPDC2, OR14A2, TMC3, OXER1, PIEZO1, WFDC11, FGF4, BTBD19, PRSS22, DHRS9, CTAG2, ZNF487,
RHOB, CAMK1G, CCR10, NPY, PTGS1, RASSF6, PADI4, GREM2, KCNH3, SNTN, TRPM8, ASAH2, NPIPA7, KCNJ13, ROM1, DAND5, SLC38A10, KCNK15, DIO1, SLC37A2, B3GNT9, IL6R, EFEMP2, NPIPA5, CLN5,
TNMD, DNAH5, IL33, TBCA, PDZD2, TCF4, HDGFL3, DNER, ATP11A, EXT1, SRGAP2B, NSUN5, ACVR1B, MRPL20, ACOT13, GREB1, FCHSD2, LSR, ZFAND2A, ZNF512B, TRIML2, DESI2, GYPC, MAPKBP1, GPRC5B,
ASXL1, GOLIM4, SCN1A, RPS6KA2, SLC9A5

Decreased expression (99):
CARD19, NOL6, CBLC, ARPIN, CACNB4, WDR55, RTN4R, DDX20, MMP25, PRDM11, RASSF2, BRPF1, TAF5L, WDR26, VPS37C, PIAS3, NOP58, OPRD1, IRAK4, JCAD, SP110, MNMIP1, STX10, TRIM39, RAI14,
C2orf68, DDX60L, REDIC1, NDRG4, RNF14, NUAK1, TRMT61A, THAP9, NDST2, MBLAC2, IPO9, ARHGEF6, CUEDC1, C15orf61, LHFPL4, ERCC3, CLASRP, CHRAC1, PDPN, RIMS2, TMEM201, HNRNPAB, EIF4EBP3, ZNF473, BFAR,
MYL12A, SHANK1, COMMD8, PTS, AS3MT, CNTROB, OAZ2, DDX23, SPRTN, MBTD1, CYB5B, FZR1, IGLON5, SYT6, RELA, ACP5, HBQ1, ZNF57, ARHGEF37, SOAT1, PAPOLG, SNX33, MAP1LC3A, ESYT3, FABP6,
FOXL2NB, ZBTB48, PLSCR2, NLRX1, AFAP1L1, FHIT, TBC1D24, GINS2, LAPTM4B, RPL19, KANSL1, RPL8, CTPS2, ESRP1, ALDH9A1, MBOAT7, CHCHD5, CDK5RAP3, CHRNA5, PTPRZ1, ANGPTL1, FAM3C, NOL7, WDFY1
